SA-424577
Homo sapiens, Enrichr library LINCS L1000 Chem Pert Consensus Sigs

Set type: genes differentially expressed after treatment with a drug or compound
Resource: https://maayanlab.cloud/sigcom-lincs/#/Download

Up-regulated or higher (248):
SCNN1A PDGFD CRYL1 FBLN1 DCLRE1C MOCOS GOLM1 MAP2K2 ALX1 XBP1 CKM MXRA5 HBP1 COL18A1 PDGFRA FKBP9 CNOT3 AGR2 NUDT4 ASS1 MINDY1 PGAP3 MEOX2 SLC39A6 RNH1
MAN1C1 TMEM106C PTOV1 CA14 BTBD2 LEF1 UBL3 PSD4 CFB MAGEA3 COG5 GATA3 PRKCSH LSS EPHA3 PMF1 SH3TC1 AMIGO2 ZNF282 CHAC1 LDB3 COL6A2 DHTKD1 CHRNA1 PRAME
EPHX2 CDK19 PEG10 GANAB VPS72 SLC1A3 IRS2 LRRN3 FABP1 SPON1 EIF2AK1 PI3 CFTR LGALS4 HMGCS1 TMEM39A IL32 SNCAIP CYP51A1 TTN PMP22 ROBO1 POLR2J2 DEPTOR PIR
VEGFA PCSK6 SLC3A2 ZNF586 EGFL6 FLOT1 SI ZNF587 ZKSCAN1 MME PAX5 SLC25A1 C1S BEX3 SEMA3C TNFSF10 IFITM1 ANXA9 PCOLCE SPTLC2 NNT HNRNPA1 ATF4 ASPN SLC7A11
MYL2 CLC GDF15 GNLY TP53 USP21 KRT20 SLC7A1 MAGEA6 TSPAN6 RNASE1 CHD7 HPGD NAT1 NIT1 PLTP ZNF91 TMEM259 EPS8L3 PLAGL2 VWA8 SORD COG2 ZNF134 LTBP3
POLR1D SELENBP1 C1R SCGB1D2 TSC22D3 GATAD1 PTP4A3 SF3A2 NPEPL1 IMP3 PSAT1 NXN AKR1C3 CTSK NT5DC2 PHGDH CRIP1 HOXB7 GPER1 MRPL48 CA12 ADAMTS2 UBE2M MB ACOX2
CEBPG KAT5 TRIM28 POLR2J ASB8 PUF60 BIN1 PARVB MYOT MACROD1 ASNS GSTP1 TATDN2 PAGE4 NDUFS2 TM7SF2 SIAH2 FKBP11 CHN1 OLFM4 MYH2 DDIT4 AQP9 CDK2AP2 PLK1
SLC16A1 PRSS21 MXI1 DHCR7 SINHCAF EFEMP1 ZNF552 RGS16 REG1B HOXB6 MECOM USP3 NOTCH3 CD248 TNNT1 MUC13 EPHX1 DDIT3 PHYH NDFIP1 HMG20B COL5A1 CTH BCAM TMEM267
COL3A1 REG3A CEACAM1 CEP57 PFKM DEFA5 FOXA2 ANKRD49 LDLR SPRY1 RXRA ITGAE QDPR DACH1 SERPINF1 DCN RELB RGS2 GLUD1 ADAMTS5 GRK2 ZNF419 MTA1 IDH1 KCNN2
SPINK1 RAB38 DNAJB6 ABCC4 ZNF580 DMPK MRPS30 LUM TFF3 IGFBP2 TNNC2 LGR5 PPFIBP2 ADIPOR2 TCF12 PPP2R1A FIS1 PGGHG EML3 RBM4 CRABP2 ID1 COL5A2

Down-regulated or lower (246):
ACAA1, ACTR2, ACTR3, ACTR3B, ADGRG6, ADM, AGTPBP1, AHNAK2, AHR, AKAP12, ALCAM, ALDH8A1, ALOX5, ANK3, ANKRD6, ANPEP, ANXA1, AOX1, AREG, ARHGAP29, ARHGDIB, ARMCX1, ASAP2, ASRGL1, AXL,
B4GALT6, BAZ1A, BEX1, BHLHE41, BICC1, CA2, CAP1, CBR3, CCN1, CCN2, CCNA1, CDCA4, CEP170, CHST15, CITED2, CKLF, CLDN10, CLIC4, COBL, CORO1A, CORO1C, COTL1, CPVL, CTNND1, CTSC,
CX3CL1, CX3CR1, CXCL14, CYB5R2, CYBA, CYP26B1, DAPK1, DEFB1, DENND3, DHRS2, DIAPH1, DKK1, DNAJC6, DNMT1, DOCK4, DPYSL2, DSE, DUSP3, DYNLL1, DYRK3, EBNA1BP2, EFHD2, ENOPH1, EPN2, ETV5,
EZR, F2RL1, FERMT2, FGD6, FGF13, FGL2, FHL1, FNDC3B, FRZB, FXYD2, FZD6, G0S2, GALNT11, GATM, GBP1, GCH1, GFOD1, GLDC, GLIPR1, GNAQ, GNPTAB, GPX3, GSTM3, GUCY1A1, HCLS1,
HGF, HHEX, HOMER1, HS2ST1, HSPA1A, HSPA2, HSPA8, HSPB8, HSPH1, ICAM2, IER5, IFNAR2, INAVA, INSR, ITGB1BP1, KAZN, KCNJ16, KHDRBS3, KIT, KLF10, KLHL21, KRT19, KRT7, LAMB1, LAMC2,
LMO2, LMO3, LXN, LY86, LYPLA1, LYZ, MAMLD1, MAP7, MARCKS, MCUB, MGAT2, MGLL, MICB, MMP7, MN1, MNDA, MSANTD2, MSN, MYBL1, MYOF, NAV2, NCF2, NEBL, NFKB2, NPTX2,
NPTXR, NPY1R, NRIP3, NUP93, OPN3, OXTR, PAK1, PCP4, PEG3, PFKP, PLEK, PLIN2, PLLP, PNMA2, PNMA8A, PODXL, POLR2I, PPP2CB, PRKCB, PROM1, PRR5L, PRUNE2, PSMD2, PTHLH, PTPRD,
PTPRE, PXDC1, PXDN, RAB40B, RAP1GAP2, RAP2A, RBP1, RBP4, RCOR1, RGCC, RGS4, RNF167, RPS4Y1, RRAGD, RTN1, SACS, SAMD4A, SAP30, SCG5, SDC1, SDC2, SDC4, SERPINA1, SERPINB9, SFRP1,
SIPA1L1, SIRPA, SLC17A3, SLC1A1, SLC20A1, SLC24A3, SLC35G2, SLC39A8, SLCO4C1, SMURF2, SPART, SPHK1, SPINK2, SPINT2, SPOCK1, SRGN, STX1A, SYNE1, SYNJ1, TACSTD2, TAGLN3, TEX10, TFPI, TFPI2, TGFA,
THBD, TJP2, TLR2, TM4SF1, TNFAIP8, TPBG, TSLIG3A, TSPAN5, TSPYL5, TUBA1A, TYROBP, UCHL1, VAMP8, VNN1, WDFY3, WIPI1, WWTR1, ZBTB20, ZNF160, ZNF721, ZYX
